Organism: Homo sapiens
Source: Enrichr library LINCS L1000 Chem Pert
Set type: genes differentially expressed after treatment with a drug or compound
Resource: https://clue.io/

Up-regulated or higher (99):
HOXB8, NOTCH1, NPM1, CYP2R1, ACKR4, VEGFA, INHBE, NQO2, MTMR8, ALDOB, NEU2, MYG1, SEC23A, LAP3, CRBN, ALG8, LAMC3, SLC29A1, ATP6V0A1, AP1S1, NPM3, IL17RC, UTP14A, IL22RA1, KIAA0509,
ZWINT, DTNA, ACTL6B, EMC7, CLEC16A, NR0B1, CAPN10, GRK6, KCTD14, RAD50, MAP2K2, DSG2, NR0B2, NRSN2, AP3B1, HMG20B, NPR2, IER3IP1, ARL2BP, DLGAP4, PPIA, NPTN, NRTN, LAMB4, CYP51A1,
PDE6G, CCND2, TAF6, SYK, PLSCR2, PID1, NCR3, NPRL3, PLCB3, P2RY14, KCNJ12, KCNMA1, SLC25A4, PIN1P1, INF2, COQ8A, TMT1A, NBR1, ARID5B, PPFIBP2, ZNF443, ADAMTS8, PHKB, IDH2, RIMS2,
RTN3, C5, TMED10, NPAS2, CLDN7, CEP104, MLN, AFF1, HAVCR1, HSPG2, SRCAP, HUS1, QKI, ATP5MJ, ERG, OPRM1, HUNK, AP1S2, ITGA2B, CD44, ADSL, RFC5, RREB1, SLC26A1

Down-regulated or lower (67):
- AASDHPPT (aminoadipate-semialdehyde dehydrogenase-phosphopantetheinyl transferase)
- ABHD2 (abhydrolase domain containing 2, acylglycerol lipase)
- ADM (adrenomedullin)
- ADRA1A (adrenoceptor alpha 1A)
- ANAPC5 (anaphase promoting complex subunit 5)
- ANG (angiogenin)
- AOAH (acyloxyacyl hydrolase)
- AP3S2 (adaptor related protein complex 3 subunit sigma 2)
- APOC4 (apolipoprotein C4)
- ARHGAP25 (Rho GTPase activating protein 25)
- ASGR2 (asialoglycoprotein receptor 2)
- ASH1L (ASH1 like histone lysine methyltransferase)
- ASS1 (argininosuccinate synthase 1)
- ATXN7L1 (ataxin 7 like 1)
- B4GALT1 (beta-1,4-galactosyltransferase 1)
- BRCA2 (BRCA2 DNA repair associated)
- C2 (complement C2)
- C2orf72 (chromosome 2 open reading frame 72)
- CACTIN (cactin, spliceosome C complex subunit)
- CALM1 (calmodulin 1)
- CASKIN2 (CASK interacting protein 2)
- CCL18 (C-C motif chemokine ligand 18)
- CCL5 (C-C motif chemokine ligand 5)
- CD177 (CD177 molecule)
- CDC25A (cell division cycle 25A)
- CDC42EP1 (CDC42 effector protein 1)
- CDR1 (cerebellar degeneration related 1)
- CEP135 (centrosomal protein 135)
- CEP97 (centrosomal protein 97)
- CHL1 (cell adhesion molecule L1 like)
- CHN2 (chimerin 2)
- CLCN4 (Cl-/H+ antiporter 4)
- CLN3 (CLN3 lysosomal/endosomal transmembrane protein, battenin)
- COASY (Coenzyme A synthase)
- CRYGC (crystallin gamma C)
- CYB5B (cytochrome b5 type B)
- DKC1 (dyskerin pseudouridine synthase 1)
- DNPH1 (2'-deoxynucleoside 5'-phosphate N-hydrolase 1)
- DPY19L2P2 (DPY19L2 pseudogene 2)
- EFR3B (EFR3 homolog B)
- EHMT1 (euchromatic histone lysine methyltransferase 1)
- EML3 (EMAP like 3)
- FN1 (fibronectin 1)
- FZD7 (frizzled class receptor 7)
- GNAQ (G protein subunit alpha q)
- GRN (granulin precursor)
- GTF2IRD1 (GTF2I repeat domain containing 1)
- GTF3A (general transcription factor IIIA)
- HCRTR2 (hypocretin receptor 2)
- HLA-DQB1 (major histocompatibility complex, class II, DQ beta 1)
- KNOP1 (lysine rich nucleolar protein 1)
- KPNA6 (karyopherin subunit alpha 6)
- MACF1 (microtubule actin crosslinking factor 1)
- MTERF3 (mitochondrial transcription termination factor 3)
- NUS1P3 (NUS1 pseudogene 3)
- OR2W1 (olfactory receptor family 2 subfamily W member 1)
- RAB27A (RAB27A, member RAS oncogene family)
- RECK (reversion inducing cysteine rich protein with kazal motifs)
- SKIC2 (SKI2 subunit of superkiller complex)
- VPS28 (VPS28 subunit of ESCRT-I)
- ZBTB3 (zinc finger and BTB domain containing 3)
- ZNF783 (zinc finger protein 783)
- ZNF79 (zinc finger protein 79)
- ZNHIT2 (zinc finger HIT-type containing 2)
- ZNHIT3 (zinc finger HIT-type containing 3)
- ZNHIT6 (zinc finger HIT-type containing 6)
- ZSCAN12 (zinc finger and SCAN domain containing 12)

Gene list: CPC006 TYKNU 6H-su11652-10.0
